BRD-K08502430_-666_MCF7_6.0_h_10.0_um
Homo sapiens, Harmonizome dataset LINCS L1000 CMAP Signatures of Differentially Expressed Genes for Small Molecules

Set type: small molecule perturbation
Association: gene-small molecule associations by differential expression of gene following small molecule perturbation
Measurement: gene expression by L1000 assay

Increased expression (12):
1060P11.3 CCT2 DDIT4 ENO2 IGHM IGKC PRNP PSMD2 SIK1 SLC6A8 TSPAN13 WWP1

Decreased expression (41):
- PLA2G2A (phospholipase A2 group IIA)
- KIF14 (kinesin family member 14)
- LPAR6 (lysophosphatidic acid receptor 6)
- SORL1 (sortilin related receptor 1)
- CDC20 (cell division cycle 20)
- CX3CR1 (C-X3-C motif chemokine receptor 1)
- CENPE (centromere protein E)
- KIF11 (kinesin family member 11)
- DCN (decorin)
- PLK1 (polo like kinase 1)
- SLC2A5 (solute carrier family 2 member 5)
- KIF4A (kinesin family member 4A)
- GPRC5B (G protein-coupled receptor class C group 5 member B)
- NEK2 (NIMA related kinase 2)
- CLEC2B (C-type lectin domain family 2 member B)
- TBC1D31 (TBC1 domain family member 31)
- AURKA (aurora kinase A)
- CEP55 (centrosomal protein 55)
- TOP2A (DNA topoisomerase II alpha)
- CHL1 (cell adhesion molecule L1 like)
- PRKCA (protein kinase C alpha)
- DOK5 (docking protein 5)
- CEMIP (cell migration inducing hyaluronidase 1)
- GABBR2 (gamma-aminobutyric acid type B receptor subunit 2)
- TFPI (tissue factor pathway inhibitor)
- ANXA1 (annexin A1)
- RCBTB2 (RCC1 and BTB domain containing protein 2)
- ASPM (assembly factor for spindle microtubules)
- KIF20A (kinesin family member 20A)
- ID4 (inhibitor of DNA binding 4)
- NDC80 (NDC80 kinetochore complex component)
- NMU (neuromedin U)
- CDKN3 (cyclin dependent kinase inhibitor 3)
- HMMR (hyaluronan mediated motility receptor)
- PGLS (6-phosphogluconolactonase)
- ALOX5AP (arachidonate 5-lipoxygenase activating protein)
- CENPA (centromere protein A)
- NFIB (nuclear factor I B)
- HMGCS1 (3-hydroxy-3-methylglutaryl-CoA synthase 1)
- CENPF (centromere protein F)
- IGFBP5 (insulin like growth factor binding protein 5)
